Organism: Homo sapiens
Source: Enrichr library L1000 Kinase and GPCR Perturbations
Set type: genes differentially expressed after knockdown, knockout, mutation or overexpression of the named gene
Resource: https://clue.io/

Up-regulated or higher (300):
SESN1, CD101, HCRTR2, FOXC2, DHRS7B, MECOM, HOXA2, PPFIA3, GPR135, ZNRD2, ZNF613, ANKS1B, TPSD1, ENO2, TPP1, SIRT7, OR2C1, OR7A10, MKRN3, LAMP2, FCGR3B, ABCC5, LINC00342, GABRA6, CDADC1,
UBA52, CDX2, TRMT11, CRYGB, LOC729164, FRMD4B, POU2F3, CCNI, OR2F2, PPP2CB, PCDHB17P, SHANK2, P2RX3, ZNF780B, FBXL8, IL26, ZNF518A, RAB6A, PPP4R4, GEMIN2, CHRNB3, MTX2, TLE6, LIN37, MGAT5,
TTLL5, PITPNM3, SLC7A10, VPS50, SMAD5-AS1, LARP7, POU4F2, PMFBP1, TBX19, GRM1, AAMP, RPL39, CEMP1, R3HCC1L, CHAT, MYL6, NDUFB7, WFDC8, GRK4, FOXD2, FBXW10B, KCTD20, MBL1P, CSNK1G1, SOX15,
GFRA2, TRPM1, CACNG5, ATF7IP2, AKAP13, KRTAP1-3, MLNR, SLC39A1, MACROD1, NSUN5P1, LOC100128640, LINC01711, MAML3, SAA3P, EPCIP, H1-6, SLCO5A1, SULT1B1, OR10H3, CYSLTR2, PYY, H4C13, TSPAN2, NHERF4, PLA2G10,
HBS1L, MGC2889, CLDN14, NCLN, PDC, BMP1, DRD3, GPR137B, BZW2, ZBTB22, NPBWR2, HHLA2, RPS3A, CLBA1, GAST, AKAP4, MAGEB4, RFC1, METTL1, C1orf54, ITPKC, SLC5A6, LOC100130354, ZFHX2, AP1AR,
NABP1, DMC1, DCC, NAXD, ALKBH4, SGK2, RPL35A, NDUFV2, TAS2R4, LOC440792, KRT83, CST5, LOC100093698, ARMCX4, B9D1, MYO7B, SOCS7, MRPL58, ZFP36L1, MYG1, GUCA1B, COL6A1, EXOSC1, HUNK, SOS2,
ACAP1, PSD4, WRNIP1, SCGB1D1, KIF25-AS1, TNFSF12, NAPG, DYRK1B, DNAJC4, CIC, NAIP, MYL10, DYM, ADAM22, GM2A, EXOC6B, SLC16A10, CRX, BORCS8, OXT, IGH, HCN4, ATXN7L1, MED13L, PIN1P1,
RENBP, DDX4, LOC729799, RBP4, STARD8, SLC49A3, CLCA4, NBR2, GRTP1, ANGPTL7, LINC00260, DOHH, ETNK2, CASP3, VPS53, RUNX1, MUC7, KSR1, PCDHB8, ZC3H15, ETV7, INPP5K, MYH15, SIX5, EXTL3,
OXCT2, NCOR2, CHD9, HCRTR1, SLC44A1, ZNF835, EIF2AK3, ZNF81, USP7, CBX4, CPLX2, ITGB1, RS1, PDCD6, ZNF174, MKKS, FNDC8, PCCA, RTEL1, HIF1AN, SLC26A6, PCDH11X, KIR2DL2, SPINK1, THYN1,
TNXB, PPIAL4A, PPAN, SNAPC5, PLAAT2, PREX2, CCDC82, SIRT3, PHF14, KNL1, KLF17P1, TAS2R7, NPVF, HECA, EIF5B, LILRA4, DCHS2, HERC1, TMPRSS4, S1PR2, DOK2, PTPN21, BTF3P11, AP4E1, ZNF492,
HPGD, IFNA6, TULP2, RIPPLY3, MAP4K1, ATP2B3, ACTR10, DDX42, LAPTM5, ODAD2, RSRP1, SSTR5, SEMA6C, TK2, SLC6A11, HEY2, ZSWIM1, MBNL2, CYSLTR1, MUC3A, PLCB1, CCL20, ENTPD2, LINC02249, HDGFL3,
ICAM1, CHRNA2, CCRL2, APAF1, NPPA, MZT2B, SPTAN1, DPYSL4, KRTAP2-4, RAD52, GPR137, ZNF287, FARS2, CHPT1, SLC2A4, FAM168B, ATXN3L, IL5RA, ZNF79, RAD21L1, SPN, PTTG2, FN3KRP, NDN, LOC100131298

Down-regulated or lower (300):
OR5I1, AOAH, BIN3-IT1, CAVIN1, SBF1, LILRA1, RUNX2, LMF2, TGFBR1, GTF3C2, KLK6, KIF23, EPHB3, ADAM12, CPEB3, ANXA2P1, BTD, ARSJ, CCN2, AKAP3, CCHCR1, SLC33A1, SIPA1, FASTKD2, SPINT2,
FKBPL, SCTR, PIR, CD24, VNN2, CCL22, UBE3B, CDK2AP1, DHTKD1, IRGC, LOC282997, AVEN, AMPD3, MYO19, ATOSB, ADPRH, TGIF2, PDGFRB, ALG3, LEPR, SNAI1, TFAP2C, LILRB1, P2RY13, FASTKD4,
TNFRSF8, KDELR2, RABIF, NUP133, PANK4, MLLT10, TSN, SLC30A5, CASP6, RASSF7, PART1, EPHB6, SH3BP2, JAK3, COPS6, SRSF4, GRK2, LOX, PIK3CB, CDC42EP4, KCNK7, DNM2, KLHL21, CCNB1, CSPG5,
RPLP2, FIRRM, PES1, PRKCH, SMG6, MED20, ATXN2, INCENP, TRMT5, ZNF391, BNIP2, ZNF358, NEK2, SMAD4, PSME4, NIPAL2, PILRA, TRIM27, CYP2U1, CDC25C, PZP, TADA3, LENEP, SRD5A1, RFC2,
KCNIP2, ZNF239, ADGRE3, P4HA1, SIRT1, LRFN4, TRIP11, MALT1, NBR1, CLIC4, PHACTR2, PMM2, GCGR, THEM6, CASKIN2, ADAM19, NOS3, XPO4, ALG12, RFXANK, RNF123, ST8SIA2, TTC27, BARX2, ONECUT1,
MELK, GINS3, APBB2, LBH, TYW1, CYP2J2, RNF126P1, SPPL2B, PSMC6, TRMT13, BTN2A3P, SPOCK2, BMPR1A, RAB3GAP2, WDR18, MAP3K12, VPS52, TNFRSF11B, STXBP6, SSX5, EHD3, SYNM, ARK2N, HOXC13, KANK1,
AQP1, HYDIN, LIMS2, FBXO28, MIEF1, MIA3, KEAP1, SNAPC3, USP34, SERPINB10, CYLC1, PRPF38B, SMAD9, NRG2, NR3C1, VRK1, IRS2, FARSA, PHB2, SACM1L, DPH2, KRTAP5-9, ZNF671, CEP97, CABP5,
SUPT4H1, PRIM1, NR1H2, GSTCD, URB2, EHBP1L1, FAT1, SRF, METTL8, GADD45A, NOL6, ARB2A, TYW2, TMPRSS2, FAM184A, IKBKE, VSTM4, DDX49, RANGAP1, AOC2, STX4, ALG13, PLEKHM2, PLA2G6, FBXL5,
MRPL17, HS3ST3B1, TCP11L1, WDR59, DCAF11, RRAGA, MINPP1, WWC1, EDA2R, KLHL20, APEH, OLFML2A, CYP4F11, GSN-AS1, CCDC186, GART, MAP7D3, CHRM2, FRAT2, TCF25, DNAJB12, REEP2, SMG5, FXN, FAM86C1P,
ARFGAP2, TKT, RAN, URGCP, LINC00312, TAAR5, SDHC, ATP6V0A1, ATXN7, PDE6G, ABCD4, PSG1, GPR65, BUB1, KRT3, HCFC1R1, ADAM10, CST1, WNT5B, S1PR1, NSUN3, JPT2, LRRC47, GATD3, MAGEC3,
PPP1R10, SNX10, AHCYL1, SEC24C, DCAF6, RNF43, YBX3, CASP9, NSD1, DLG1, DEXI, CEP72, SPTA1, FAM186A, CACNA1A, MAP7, UBE2NL, TMCO6, IGF1R, ATP6AP2, AZGP1P1, SETD4, PCBP2, PIP5K1B, PSMD2,
PPP2R5C, SNRPE, TAF6, MRPL52, PPFIBP2, NEFL, GTF2A2, MSH4, COQ3, SPTLC1, SLTM, USP8, CEBPZ, PRPH2, DDX21, DUSP13B, ZNF132, BHMT, ATP10A, ANKRD55, CDC37, MBOAT7, MSX2, YWHAQ, RCAN3

Set: HIPK1 knockdown 96h HA1E
